BE-45-VH04_0.01uM
Homo sapiens, Harmonizome dataset NIBR DRUG-seq U2OS MoA Box Gene Expression Profiles

Dose=0.01uM, Ethyl 3-[(phenylmethyl)amino]-4-pyridinecarboxylate (Novartis, 67273817)

Link: https://pubchem.ncbi.nlm.nih.gov/compound/67273817
Set type: drug perturbation
Association: gene-drug perturbation associations by differential expression of gene following drug perturbation
Measurement: gene expression by RNA-seq

Increased expression (45):
TIMM8B, CDC20, RPL34, RPL28, NDUFA11, RPL18A, NAA10, KRT18, C12orf57, SRP14, RPS9, RPS5, APRT, NDUFS7, NDUFB10, RPS15, LGALS1, TNNT1, LSM7, PSMB6, TIMP1, NUDC, MYL2, NDUFB7, C19orf53,
RPL18, GSTP1, RACK1, NT5DC2, TUBB4B, STOML2, RPL35A, SSR4, NTHL1, COX5B, TBCB, RABAC1, UBB, VPS28, RUVBL2, HSD17B10, RPLP2, ATP6V0B, POLR2L, PPDPF

Decreased expression (11):
SLBP, TCF7L2, PIGS, TMED10, MSMO1, CCDC86, ACTN1, TIPIN, TPM1, GMEB2, NSMCE3
